Organism: Homo sapiens
Source: Enrichr library Old CMAP
Set type: genes differentially expressed after treatment with a drug or compound
Resource: http://www.broadinstitute.org/cmap/

Up-regulated or higher (100):
- DDIT3 (DNA damage inducible transcript 3)
- KLF3 (KLF transcription factor 3)
- SOX4 (SRY-box transcription factor 4)
- SLC7A11 (solute carrier family 7 member 11)
- ISG20 (interferon stimulated exonuclease gene 20)
- MBNL2 (muscleblind like splicing regulator 2)
- H2AC18 (H2A clustered histone 18)
- HES1 (hes family bHLH transcription factor 1)
- NAV2 (neuron navigator 2)
- JUN (Jun proto-oncogene, AP-1 transcription factor subunit)
- ATRX (ATRX chromatin remodeler)
- INHBE (inhibin subunit beta E)
- MZF1 (myeloid zinc finger 1)
- PDK2 (pyruvate dehydrogenase kinase 2)
- CCPG1 (cell cycle progression 1)
- H2AC8 (H2A clustered histone 8)
- MAP1LC3B (microtubule associated protein 1 light chain 3 beta)
- TRIM2 (tripartite motif containing 2)
- IER5 (immediate early response 5)
- H3C2 (H3 clustered histone 2)
- SPINK5 (serine peptidase inhibitor Kazal type 5)
- CLBA1 (clathrin binding box of aftiphilin containing 1)
- BHLHE40 (basic helix-loop-helix family member e40)
- CYP26A1 (cytochrome P450 family 26 subfamily A member 1)
- FOS (Fos proto-oncogene, AP-1 transcription factor subunit)
- DYRK3 (dual specificity tyrosine phosphorylation regulated kinase 3)
- KLF6 (KLF transcription factor 6)
- HOMER3 (homer scaffold protein 3)
- IFIT1 (interferon induced protein with tetratricopeptide repeats 1)
- DNAJB9 (DnaJ heat shock protein family (Hsp40) member B9)
- BMERB1 (bMERB domain containing 1)
- AKR1C1 (aldo-keto reductase family 1 member C1)
- LPIN1 (lipin 1)
- ETS2 (ETS proto-oncogene 2, transcription factor)
- KLF2 (KLF transcription factor 2)
- DUSP5 (dual specificity phosphatase 5)
- PMAIP1 (phorbol-12-myristate-13-acetate-induced protein 1)
- PIM2 (Pim-2 proto-oncogene, serine/threonine kinase)
- BCL6 (BCL6 transcription repressor)
- CXCR4 (C-X-C motif chemokine receptor 4)
- LINC03124 (long independently transcribed non-coding RNA 3124)
- SPSB3 (splA/ryanodine receptor domain and SOCS box containing 3)
- NR4A1 (nuclear receptor subfamily 4 group A member 1)
- TRPV1 (transient receptor potential cation channel subfamily V member 1)
- VEGFA (vascular endothelial growth factor A)
- PLCD1 (phospholipase C delta 1)
- PLA2G4C (phospholipase A2 group IVC)
- IFIH1 (interferon induced with helicase C domain 1)
- GUCY1B2 (guanylate cyclase 1 soluble subunit beta 2 (pseudogene))
- HMGCS1 (3-hydroxy-3-methylglutaryl-CoA synthase 1)
- AK1 (adenylate kinase 1)
- BIRC3 (baculoviral IAP repeat containing 3)
- TNFAIP1 (TNF alpha induced protein 1)
- ATF3 (activating transcription factor 3)
- HMOX1 (heme oxygenase 1)
- IRS2 (insulin receptor substrate 2)
- ETV5 (ETS variant transcription factor 5)
- CHAC1 (ChaC glutathione specific gamma-glutamylcyclotransferase 1)
- KLHL24 (kelch like family member 24)
- RELB (RELB proto-oncogene, NF-kB subunit)
- SLC7A1 (solute carrier family 7 member 1)
- SIK1 (salt inducible kinase 1)
- CD55 (CD55 molecule (Cromer blood group))
- OSGIN1 (oxidative stress induced growth inhibitor 1)
- TNFAIP3 (TNF alpha induced protein 3)
- H2AC14 (H2A clustered histone 14)
- SQLE (squalene epoxidase)
- CCNG2 (cyclin G2)
- PIP4K2B (phosphatidylinositol-5-phosphate 4-kinase type 2 beta)
- PARD6B (par-6 family cell polarity regulator beta)
- DUSP1 (dual specificity phosphatase 1)
- NR3C1 (nuclear receptor subfamily 3 group C member 1)
- MAFF (MAF bZIP transcription factor F)
- DDIT4 (DNA damage inducible transcript 4)
- ZNF862 (zinc finger protein 862)
- ZNF250 (zinc finger protein 250)
- EGR1 (early growth response 1)
- PLA2G3 (phospholipase A2 group III)
- SAT1 (spermidine/spermine N1-acetyltransferase 1)
- NR4A2 (nuclear receptor subfamily 4 group A member 2)
- TRIB3 (tribbles pseudokinase 3)
- VPS9D1 (VPS9 domain containing 1)
- SOX9 (SRY-box transcription factor 9)
- MVD (mevalonate diphosphate decarboxylase)
- PPP5C (protein phosphatase 5 catalytic subunit)
- OASL (2'-5'-oligoadenylate synthetase like)
- DUSP4 (dual specificity phosphatase 4)
- ENTREP1 (endosomal transmembrane epsin interactor 1)
- H2BC11 (H2B clustered histone 11)
- N4BP2L2 (NEDD4 binding protein 2 like 2)
- PPP1R15A (protein phosphatase 1 regulatory subunit 15A)
- F3 (coagulation factor III, tissue factor)
- CGA (glycoprotein hormones, alpha polypeptide)
- PHLDA1 (pleckstrin homology like domain family A member 1)
- GEM (GTP binding protein overexpressed in skeletal muscle)
- AKR1C2 (aldo-keto reductase family 1 member C2)
- GADD45A (growth arrest and DNA damage inducible alpha)
- ADPRM (ADP-ribose/CDP-alcohol diphosphatase, manganese dependent)
- H2BC17 (H2B clustered histone 17)
- INSIG1 (insulin induced gene 1)

Down-regulated or lower (100):
CRY2, TWF2, PARD6A, TMEM183A, POMGNT1, PRKCD, PPDPF, SNAPC2, ATP7B, SLC29A1, CD302, SOX12, RTL10, PIGZ, PPIF, EHD3, SPSB1, BDH1, LMNB2, BACE1, XRCC3, GPR153, TSPAN15, MCM3, ARRB2,
PKN1, PNPO, RBM38, PYCR3, RAB3A, SMPD2, SLC36A1, GALNT11, SLC68A1, NBEAL2, COPS7B, CCNO, SNIP1, RPS6KA4, TRIM45, DNAL4, TUT1, USP18, NOTCH1, TRAPPC14, INF2, TMEM254, NOC4L, THOP1, THEM6,
ZC3H3, MXD3, EIF5A2, ZSCAN31, RHBDF2, TEX30, PCOLCE2, EFHD2, GSTT1, SMPDL3B, TRPM4, TPST2, ZBTB39, NAT10, NPFFR1, TRAPPC11, MRM1, RBM14, CUEDC1, IMPACT, EVPL, NOC2L, METTL16, CWC25, LGALS3BP,
LINC00339, CDC42BPB, UBIAD1, TEAD3, RIBC2, CIDEC, NDUFAF7, NOL9, OGDH, DRC8, ZBTB48, ZSCAN26, INSIG2, BCL2L2, DNM1, KCNF1, POP1, EYA2, P2RY2, NKAIN1, SMARCB1, PRR15L, CORO1A, CLEC16A, IFT46

Gene list: thioridazine-1655
